Organism: Homo sapiens
Source: Enrichr library Diabetes Perturbations GEO 2022
Set type: genes differentially expressed in disease samples or models against controls
Resource: https://appyters.maayanlab.cloud/#/Gene_Expression_T2D_Signatures

Up-regulated or higher (156):
ONECUT2 TFF3 ENTPD8 DSP HGFAC BTLA CDH17 AP1M2 RARRES1 NAGS NPAS3 CDH1 RAB25 NR1I2 SGPP2 A1CF CFI CORO1A RAB17 AFP CLDN4 PIPOX CYP17A1 PLS1 WFDC2
RHBG HAND2 SLC3A1 FABP2 CFD AMDHD1 PKLR GCNT4 MEP1A ANO9 CD207 CRTAM SULT1B1 LYPD8 ALDOB SLC1A2 PLA2G12B ITIH1 PRAP1 NNAT CCDC81 TM4SF5 C9 SPEF2 KLK1
AGXT2 SERPINB10 FGB CDHR5 KRT8 CGN SNTG2 HRG TM4SF20 CD5L UGT2A3 FUT9 MGAM PCP4 ETNK2 FABP1 APOA4 OVOL1 SDR9C7 AFM APOE ESRP1 KLKB1 DKKL1 LEAP2
SLC30A10 DSC2 SLC2A2 MSLN TMEM132E CD74 HAAO CELSR2 CACNG8 PRODH2 CD22 C8B B3GAT1 MBL2 TMPRSS2 CPS1 UGT1A9 ABCG5 GLTPD2 GAL3ST2 TDO2 IGFBP2 ABCC6 UGT1A5 PROC
LECT2 CAPN11 AGMAT MYO15B GUCA2B LIPC CLCA1 CREB3L3 MYO1A GOLT1A INHBC APOF KCNJ16 ABCG8 APOB UGT1A1 TTR AOC1 FOXA1 CLDN2 HNF1A ALB SLC5A1 LAMA1 GGT1
UGT3A1 GIPC2 AASS HNF4A KRT18 MIA2 MAPK13 ATP6V1B1 SERPINA11 EPCAM ATP7B AQP9 GSTM3 SLC17A4 LGALS2 KRT19 FOXA3 DAO OTC CD19 FGG IYD NR1I3 FCGBP UROC1
ALPI C8A TMEM132B CD79A HMGCS2 SLPI

Down-regulated or lower (213):
DUSP4 DIO2 TACR2 ACOX2 ATP4B FBP2 FER1L6 VSIG8 PFKL FAM186A PARM1 ACAA2 PLIN2 SDSL DHRS9 KCNH6 CIDEB DNMT3L ACOXL SGK2 GABBR2 KCNK4 HEBP2 PPP1R3B IGSF21
PRR32 ACOT1 PDK4 PAFAH2 GDF15 FAM131C TXLNB LRRC20 PLD6 YIPF7 ACOT12 TSKU ACOT2 SPTLC3 CACNA1A MFSD2A TINAG CYSTM1 MAL2 CDKN1A MTFP1 MAP7D2 DUSP10 TMEM171 STYX
ZMYND12 TRIM66 TARM1 PTPRN2 ESRRB CYP2U1 ELOVL4 ADCY3 SLC16A1 ORM2 S100B SFTPA1 SLC35F4 PLK3 ADAM12 CLSTN3 RPL39L SPRY4 ALPL FGF21 NOL3 MYLK3 CXCL1 KCNG4 SULT2B1
LRFN3 GOLGA7B MAB21L2 NFIL3 CELSR3 ATP6V0D2 CPT1B RASEF PITX3 SRXN1 NCAN GOT1 NABP1 CEND1 ACOT6 PTGDS SLC27A2 OSCAR PPARGC1A PLA2G2E HSD17B7 ST3GAL5 POLN GNAO1 ANKRD9
GYS2 KLB HMGCS1 SERINC2 PHOSPHO1 MYL3 MRO TTLL11 GJA1 SLC22A12 RSPO4 CXCL10 PDE4D TECTB LRRC15 KCNK3 IMPA2 TMEM37 TRIM67 APELA SUCLA2 MMD2 SLC5A7 TRIB3 SLC22A2
PANK1 ELOVL6 GPD2 ESRRG SLC9A2 ACOT4 TMEM139 SACK1G KHDRBS3 TSTD3P PERM1 RUNDC3A SLC25A34 LDHB DDHD2 DNAJC22 EHHADH SLC4A4 TNFRSF12A SLC25A17 MYO5B HPDL ARHGDIG RAP1GAP ELOVL3
LETMD1 SYT9 SPATA17 COL10A1 ANKRD34A FHDC1 HOXA4 BAG2 TMEM82 ATF3 SFTPB DNAH10 CATSPERD KRT79 FBXO44 HPCAL4 LGR6 PPARA SHB GPR3 CELA1 COX7A1 OTOP1 PNLDC1 HCN2
LIPF TMEM79 GADD45G TIMM10 CIDEA CXADR ADCY10 LRRC14B SLC15A5 BMP8B SCO2 CLGN FABP3 ADRA1A GALR1 ACSL5 SLC25A42 SLC25A48 ADPRHL1 ARHGEF37 EFHC2 MUC2 TTPA ADRB1 DUSP8
CIAPIN1 GK SH3BGRL2 CPN2 SYCP3 PLIN5 HAPLN4 HEPHL1 RARB PPP1R3D TMC7 ACOT11 DEPTOR

Set: GSE127251 Ucp1-KO 20DegC Mm InguinalWAT
Study: GSE127251
